Gene set: Sub-Complex Constitutes Vulnerability Rhabdoid GSE120233 1
Species: Homo sapiens
Database: Enrichr library RNAseq Automatic GEO Signatures Human
Study: GSE120233
Set type: genes differentially expressed between conditions of a GEO RNA-seq study

Up-regulated or higher (250):
ABCC5, ABHD2, AC010970.2, ACTN1, ADGRG1, ADI1, AHCY, AHNAK, AHNAK2, AK4, AKAP12, AKAP9, ALYREF, ANGPTL2, ANKRD10, ANXA4, AP1S3, APOE, ARHGEF3, ASCC3, ASS1, ATF5, ATP6V1C1, BCAR1, BHLHE40,
BHLHE41, BTBD1, BTG2, C2CD4A, CA2, CALM1, CAPN2, CASP3, CAVIN1, CCDC86, CCND1, CD177, CDKN1A, CHST11, CHST2, CKB, CLCN7, CMBL, CNBP, CNTNAP1, COL6A1, CPT1A, CRABP2, CSPG4, CSTB,
CTSA, CTSB, CTSD, CTSV, CTTN, CYCS, CYFIP2, DDR1, DDX21, DDX3X, DDX5, DKK3, DNAJA1, DRAM1, DST, DUSP5, EDA2R, EEF1B2, EI24, EIF3B, EIF4EBP2, EIF4G1, EIF4G2, EMP1, ERGIC1,
FAM13B, FAT1, FHL2, FNIP2, FOSL1, GABARAPL1, GABRB3, GAD1, GALNT1, GBX2, GIPC1, GNPDA1, GNS, GPNMB, GRAMD1B, GTPBP4, HECTD4, HEXA, HMOX1, HNRNPAB, HNRNPF, HSPA8, HSPA9, ICAM1, IL17RD,
IL6R, INA, IQGAP1, ISCU, ITGA6, ITGAV, ITGB6, ITPKB, ITPR2, ITPRIPL2, JAK1, KIF1A, KIF5C, KPNA2, KPNB1, KRT18, KRT8, LAMP1, LARP1, LGALS3BP, LRP8, LRPPRC, LRRC20, LRRK1, LUZP1,
LZTR1, M6PR, MAP1A, MAP3K14, MAPK8IP2, MDM2, ME2, MFN2, MICAL2, MPC1, MT-CYB, MT-ND1, MT-ND2, MT-ND3, MT-ND5, MTA2, MTHFD2, MVP, MYO6, NABP1, NARS1, NEFH, NETO2, NEU1, NFE2L1,
NKAIN4, NMRK2, NOLC1, NOP56, NPTN, NPTXR, NUAK1, NUCLEOLIN, OPTN, OSGIN1, OSTM1, PCNA, PCYT1A, PCYT2, PER3, PERP, PFKP, PISD, PKM, PLAU, POLH, POLR1A, PPIA, PPT1, PRDX3,
PRKAR1B, PRNP, PRSS23, PSAP, PTP4A1, PTPN1, RAB11FIP1, RAI14, RASL10B, RBM47, RGL1, RNF145, RPS27L, RTN4, SACS, SDC1, SEC61A1, SEMA3C, SERPINE1, SFN, SH3BP5, SLC20A1, SLC30A1, SLC39A14, SLC46A1,
SLC7A6, SNX8, SQSTM1, SRSF6, SSH1, STAT3, STRIP2, SULF2, TASOR2, TAX1BP3, TBC1D2, TFRC, TGOLN2, TM4SF1, TMEM131, TMEM167A, TNFRSF10B, TNFRSF10D, TP53I11, TP53I3, TPP1, TPT1, TRIAP1, TRIM55, TTYH3,
TUBA1C, TUBB3, TUBB4B, TWF1, TXLNA, UBC, UBFD1, UGCG, UHMK1, UHRF1, UQCRC2, URB1, USP34, VPS13C, VPS18, WDR43, WDR81, WLS, WNK1, WWC1, XPOT, XRCC4, ZDHHC18, ZNF106, ZNFX1

Down-regulated or lower (250):
ACAA2, ACTB, ACTG1, ACTN3, ACTN4, ADAMTS1, ADARB1, AFF3, AGTPBP1, AHCYL1, AIFM3, ALDH7A1, ALS2, ANKRD34B, ANXA1, APLP2, ARID3B, ARL4C, ATF7IP, ATP11B, ATP9A, BCAM, BEX3, BMF, BMPR2,
BRD9, BTAF1, C1QL1, CBX5, CCDC50, CCDC71L, CCNB1IP1, CCT8, CDC20B, CDH4, CDK16, CDK2AP2, CDKN2C, CEP78, CHD3, CIRBP, CITED2, CLIC4, CNTRL, COL11A1, COL1A1, COL1A2, COL3A1, CP, CPE,
CRB2, CRYAB, CTNNBIP1, CXADR, DAG1, DDIT4, DSE, EEF1A1, EEF2, EIF4B, ELAPOR2, ENO3, ERRFI1, F2R, F2RL2, FADS2, FAM169A, FAM234B, FASN, FBLN1, FDFT1, FDPS, FGD5, FGFBP3, FGFR2,
FHIT, FKBP10, FLNA, FLNB, FLNC, FLOT1, FOXJ1, FRMD4A, GABBR1, GCNT4, GLIS3, GLUL, GMNC, GNAS, GPC3, GPC4, GRIN2D, GSG1, H1-0, H3-3A, HACE1, HECTD2, HELZ, HIP1, HMCN1,
HMGA2, HMGB2, HMGCR, HMGCS1, HNRNPA1, HNRNPD, HNRNPH3, HNRNPUL1, HPD, HPS3, HSP90B1, HSPB2-C11orf52, HSPG2, ID1, ID3, IGF2BP1, IGFN1, IMPDH2, INPP4B, ITM2C, ITPR3, IVNS1ABP, JUND, KHDRBS1, KIF11,
KIF14, LBR, LGI1, LHX6, LIMK2, LIN28A, LIN28B, LIPG, LPP, LSAMP, LTBP4, MAP2K5, MEIS2, MIB1, MINDY2, MMADHC, MME, MMRN1, MRPS6, MSMO1, MT-CO1, MT-CO3, MT-ND4, MT-ND4L, MTRNR2L12,
MTUS1, MYH10, NAP1L1, NCAPD2, NEDD9, NIPA1, NONO, NRP1, NUCKS1, NUPR1, NUSAP1, NXPH3, PABPC1, PAWR, PDE4DIP, PFN2, PGRMC1, PHF6, PITPNM1, PLAC8, PLCB2, PLCE1, PLCH1, PPME1, PPP2R5A,
PRKAR2B, PRKG1, PRR11, PSG1, PSG3, PSG4, PSG5, PSG8, PSG9, PSIP1, PYGO1, QPRT, RACK1, RBPJ, RCOR1, REPIN1, RFX3, RGS5, RPL17, RPL18, RPL3, RPL4, RPL41, RPLP0, RPS2,
RPS6, RPS8, RPSA, RSPO3, SAT1, SCD, SEMA4G, SH3BP4, SHROOM3, SLC12A3, SLC48A1, SLC4A7, SLF2, SMAD9, SMARCA4, SNX31, SPARC, SPDYE10, SPOP, SPP1, SSBP3, STMN1, STRADB, TAGLN, TCAF1,
THBS1, THBS3, TMEM123, TMEM178A, TMEM45A, TMEM9, TNRC6B, TOP2A, TOP2B, TPBG, TPM4, TRPV2, TSPYL1, TUBA1A, UACA, UBA1, UBE4B, UCP2, UTRN, VEZF1, VIM, WASF2, WNT2B, ZFHX3, ZMYND8
